CRCGN017_MCF10A.TP53.M_24H:F11
Homo sapiens, Harmonizome dataset Carcinogenome Chemical Perturbation Carcinogenicity Signatures

pyrimethamine 34.16 um perturbation at 24 h in MCF10A.TP53.M (Carcinogenome)

Set type: small molecule perturbation
Association: gene-small molecule perturbation associations by differential expression of gene following small molecule perturbation
Measurement: gene expression by L1000 assay

Increased expression (96):
- ADO (2-aminoethanethiol dioxygenase)
- AGR2 (anterior gradient 2, protein disulphide isomerase family member)
- AMDHD2 (amidohydrolase domain containing 2)
- EDEM1 (ER degradation enhancing alpha-mannosidase like protein 1)
- ST3GAL5 (ST3 beta-galactoside alpha-2,3-sialyltransferase 5)
- SPAG4 (sperm associated antigen 4)
- NRBF2 (nuclear receptor binding factor 2)
- CNRIP1 (cannabinoid receptor interacting protein 1)
- HBA1 (hemoglobin subunit alpha 1)
- LGMN (legumain)
- WFS1 (wolframin ER transmembrane glycoprotein)
- GSTT1 (glutathione S-transferase theta 1)
- FZD7 (frizzled class receptor 7)
- KRT13 (keratin 13)
- IKBKE (inhibitor of nuclear factor kappa B kinase subunit epsilon)
- VSTM4 (V-set and transmembrane domain containing 4)
- HMGXB4 (HMG-box containing 4)
- FGFR4 (fibroblast growth factor receptor 4)
- SEL1L3 (SEL1L family member 3)
- TSPAN8 (tetraspanin 8)
- KRT33A (keratin 33A)
- KCNA3 (potassium voltage-gated channel subfamily A member 3)
- BACE2 (beta-secretase 2)
- GSPT2 (G1 to S phase transition 2)
- TICAM1 (TIR domain containing adaptor molecule 1)
- LY6D (lymphocyte antigen 6 family member D)
- MINDY1 (MINDY lysine 48 deubiquitinase 1)
- ST6GALNAC2 (ST6 N-acetylgalactosaminide alpha-2,6-sialyltransferase 2)
- NCK1 (NCK adaptor protein 1)
- ACTC1 (actin alpha cardiac muscle 1)
- TMEM109 (transmembrane protein 109)
- MX1 (MX dynamin like GTPase 1)
- PADI3 (peptidyl arginine deiminase 3)
- PRR15L (proline rich 15 like)
- ARMCX6 (armadillo repeat containing X-linked 6)
- DNMT1 (DNA methyltransferase 1)
- MCM5 (minichromosome maintenance complex component 5)
- MIDEAS (mitotic deacetylase associated SANT domain protein)
- CENPU (centromere protein U)
- LY96 (lymphocyte antigen 96)
- EPHX3 (epoxide hydrolase 3)
- ACOX3 (acyl-CoA oxidase 3, pristanoyl)
- LAX1 (lymphocyte transmembrane adaptor 1)
- DKK2 (dickkopf Wnt signaling pathway inhibitor 2)
- SPRR2B (small proline rich protein 2B)
- PHF7 (PHD finger protein 7)
- CCL17 (C-C motif chemokine ligand 17)
- TMEM40 (transmembrane protein 40)
- PDZK1IP1 (PDZK1 interacting protein 1)
- RPH3AL (rabphilin 3A like (without C2 domains))
- IL1RN (interleukin 1 receptor antagonist)
- NDN (necdin, MAGE family member)
- NUP43 (nucleoporin 43)
- NGRN (neugrin, neurite outgrowth associated)
- NFKBIA (NFKB inhibitor alpha)
- COQ4 (coenzyme Q4)
- TMEM268 (transmembrane protein 268)
- REG1A (regenerating family member 1 alpha)
- IGFBP4 (insulin like growth factor binding protein 4)
- EIF4EBP1 (eukaryotic translation initiation factor 4E binding protein 1)
- HHAT (hedgehog acyltransferase)
- DHRS2 (dehydrogenase/reductase 2)
- C2CD2 (C2 calcium dependent domain containing 2)
- TTLL3 (tubulin tyrosine ligase like 3)
- GPC3 (glypican 3)
- CLCA2 (chloride channel accessory 2)
- RAB27A (RAB27A, member RAS oncogene family)
- PARM1 (prostate androgen-regulated mucin-like protein 1)
- ADAMTS1 (ADAM metallopeptidase with thrombospondin type 1 motif 1)
- BCR (BCR activator of RhoGEF and GTPase)
- HS3ST1 (heparan sulfate-glucosamine 3-sulfotransferase 1)
- SPRR1A (small proline rich protein 1A)
- FABP4 (fatty acid binding protein 4)
- IMPA1 (inositol monophosphatase 1)
- POMK (protein O-mannose kinase)
- FOSB (FosB proto-oncogene, AP-1 transcription factor subunit)
- PLBD1 (phospholipase B domain containing 1)
- HBB (hemoglobin subunit beta)
- LIPG (lipase G, endothelial type)
- CH25H (cholesterol 25-hydroxylase)
- ETNK1 (ethanolamine kinase 1)
- DDTL (D-dopachrome tautomerase like)
- CPVL (carboxypeptidase vitellogenic like)
- BHLHE41 (basic helix-loop-helix family member e41)
- FUT3 (fucosyltransferase 3 (Lewis blood group))
- DUSP5 (dual specificity phosphatase 5)
- PPCDC (phosphopantothenoylcysteine decarboxylase)
- ZAP70 (zeta chain of T cell receptor associated protein kinase 70)
- BTG2 (BTG anti-proliferation factor 2)
- DCHS2 (dachsous cadherin-related 2)
- ERLIN2 (ER lipid raft associated 2)
- INPP1 (inositol polyphosphate-1-phosphatase)
- ADRB3 (adrenoceptor beta 3)
- CCL22 (C-C motif chemokine ligand 22)
- PKP1 (plakophilin 1)
- AGA (aspartylglucosaminidase)

Decreased expression (78):
PSRC1, CCNB1, UBE2C, PLK1, CDC20, KIF20A, TLK2, COG2, TOP2A, AURKA, KIF4A, CAB39, ASPM, CENPA, HSPA8, HSPA1A, HMMR, CD58, LBR, CDCA3, URGCP, KIF15, KIF11, KPNA2, CDC25C,
KIF14, PPP2R5E, MAT2A, HTRA1, CDKN3, VDAC1, PSMA5, GPSM2, OXA1L, RNF123, JMJD6, NAT9, TPX2, FOXD1, HMGCR, NR1D2, ATF5, GRWD1, TRAK2, AURKB, DEPDC1, HJURP, NVL, TKT, PLGLB2,
ERBIN, CCNB2, BIRC5, COA7, RBM12B, EIF3H, RPAP2, TMEM115, AIMP2, PPM1D, PIMREG, EXPH5, NUSAP1, AGAP1, TROAP, RPP38, DNAJA1, NEK2, FNBP1L, XPO6, CELSR3, RELA, PDHB, SLC16A1, SF3B4,
DHX8, PCF11, METTL2A
